Gene set: Sp8 Sp9 Coordinately Bulb GSE86396 1
Species: Mus musculus
Database: Enrichr library RNAseq Automatic GEO Signatures Mouse
Study: GSE86396
Set type: genes differentially expressed between conditions of a GEO RNA-seq study

Up-regulated or higher (250):
Abca1, Abhd4, Pea15a, Pfn2, Mpeg1, Pacsin3, Rtn4rl2, Ctss, Csmd1, Arhgap44, Kcnip4, Hyi, Rims1, Prdm16, Gjb6, S1pr3, Shisa3, Sox6, Pgk1-rs7, Fbn1, Tmsb4x, Ggta1, Prrt2, Gm6206, Gdf10, Agbl2,
Gm14584, Gm3411, Nfia, Elavl4, Synpo2, Doc2b, Dbi, Ppp1r1b, Igfn1, Epb41l4a, Fnbp1, Smpdl3a, Islr, Rgs2, Lacc1, Mapkapk2, Hs3st5, Vim, Nek6, Septin9, Ust, Pou3f2, Plpp3, Pygb, Glul,
Hba-a1, Sash1, Itpr3, Ddah1, Cntn2, H2-T22, Adhfe1, Fgd6, Gm15459, Vwa5a, Ptgfrn, Myof, Gli3, Cmtm6, Mypn, Hapln3, Ezr, Suclg2, Ahnak, Xylt1, Tspan13, Agap1, Chl1, LHFP, Tmem132b,
Hunk, Slc20a1, Gja1, Rpl17-ps5, Arl6ip1, Ahnak2, Gpr156, Nudt4, Prkag2, Scrn3, Zdhhc22, Dkk3, Cp, Dpysl3, Ctdsp2-ps, Arhgap11a, Arhgef26, Pon2, Rasal1, Axl, Srebf1, Cd9, Sema5a, Grik1, A2m,
Kcnk2, Dock1, Plxnd1, Tcn2, Wnt7b, Npr3, Rps15a, Fat4, 1810010H24Rik, Rab26, Man1c1, Tmem108, Vat1, Slc43a3, Ehd3, Mki67, Nln, Zfp781b, Asap2, Adamtsl3, Alas2, Diras2, Synj2, C1qa, Ccn3,
Ap3s1, Rnf152, Hspe1, Kif11, Reep3, Plek, Foxo1, Gm6563, B2m, Pou3f3, Notch1, Tnfaip8l3, Iqsec1, Nrp2, Il17ra, Mturn, Ms4a15, Rps26-ps1, Selenop, Cflar, Osbp2, Cgref1, Cobl, Itgb1, Zfp36l2,
Id3, Tmem63a, Prdx6, Sel1l3, Timp2, Cemip, Tgfbr3, Thbs2, Rflna, Elavl2, Cdhr1, Hmgb2, Paqr8, Tbr1, Rundc3b, Slc8a2, Mfge8, Mest, Ccdc136, Brsk2, Nbea, Akap7, Slc17a6, C1qc, S100a16,
Slc17a7, Rab8b, Itpkb, Diablo, Emx2, Scd1, Trp53i11, Kcnq3, Eomes, Slc38a3, Nrg1, Tnfrsf19, Alx3, Reln, Susd2, Epb41l2, Tbx21, Nab1, Lrp4, L1cam, Kcng1, Lamb2, Filip1, Stmn2, Lama2,
Lamc1, Zbtb20, Gfap, Klf6, Ckap2, Slc7a2, Dtl, Zdbf2, Vwf, Itga2, Nell1, Dgat2, Pdlim4, Myo7a, Tmem47, Dsp, Brca1, Afap1l2, Ntrk2, Fbxo2, Cdkl2, Hmgcs2, Rtn4r, Hmgn2, Ctps2,
Abi3bp, Cast, Ankrd34c, Lingo1, Id1, Ctnnbip1, C4b, Zfp804a, Plce1, Epb41, Itga7, Nde1, Ctsd, Id4, Smim1, Gng7, Ppfia4, Crtac1, Bcl2, Lpar1, Csnk2a1, Pltp, Aqp4, C1qb

Down-regulated or lower (250):
4833420G17Rik, 6430571L13Rik, A830018L16Rik, Ablim3, Adamts5, Adcyap1r1, Adgrb2, Agap2, AK157302, Amigo1, Amigo2, Ampd2, Ankfn1, Ankrd33b, Ankrd6, Ankrd63, Ano4, Hap1, Apold1, Arhgap20, Asic1, Asic4, Auts2, Baiap2, Baiap3,
Bcl11a, Begain, C77370, Cacna1c, Cacna1h, Cacna1i, Cacnb3, Camk2a, Camk2b, Camk4, Ccsap, Cdh20, Cds1, Celf3, Celf5, Chrm1, Chrm2, Chrna10, Chsy3, Cited2, Cntnap3, Cpne6, Cpne7, Crhr1, Csrnp3,
Cttnbp2, Cx3cl1, Cyth1, Ddn, Dgkb, Dlc1, Dlg4, Dlgap2, Dock10, Dpp10, Dscam, Dusp5, Egr1, Egr2, Egr4, Elfn1, Eml5, Epb41l3, Epha6, Fam131b, Fam163b, Fam20c, Fgd3, Filip1l, Fos,
Fosb, Fosl2, Frmd3, Frmd7, Gabra5, Gabrd, Galnt16, Gas2l3, Glp1r, Gm13889, Gm6505, Gnai1, Gng4, Gpr162, Gpr26, Gprc5b, Gprin1, Gpsm1, Gria1, Grid2ip, Grik2, Grin2a, Grin2b, Grip1, Grip2,
Grm2, Grm4, Grm5, Gucy1a1, Gucy1b1, Hpcal4, Hs6st2, Hspa8, Icam5, Il1rapl1, Ipcef1, Ipo13, Iqsec2, Isoc1, Jph4, Junb, Kalrn, Kank3, Kat6b, Kcnab3, Kcnb1, Kcnb2, Kcnc2, Kcnh3, Kcnip1,
Kcnj3, Kcnk13, Kcnq2, Klf16, Klhl1, Lamp5, Lgr4, Lgr5, Lgr6, Lix1, Lrba, Lrrc7, Lrrtm3, Lrrtm4, Lrtm2, Map2k1, Map3k1, Mapk1, Mctp1, Meis1, Meis2, Mpp2, Mtfp1, Nalf1, Necab1,
Necab2, Neto1, Arc, Nos1, Nr4a1, Nr4a2, Nrgn, Nrsn1, Nvl, Nxph1, Paqr9, Pbx1, Pbx3, Pcbp3, Pcp4, Pcp4l1, Pde4d, Penk, Phactr3, Pitpnm2, Pknox1, Pkp4, Plcb1, Plekha1, Plppr4,
Plppr5, Pnma8b, Pnma8c, Ppp1cc, Ppp1ccb, Ppp1r12b, Ppp1r16b, Ppp3cc, Prickle1, Prokr2, Prrt1, Psd, Ptprm, Ptpro, Rasa1, Rasl10b, Rbfox1, Rbfox3, Rev3l, Rin1, Rpl34, Rpp25, Rprml, Rragd, Runx1t1,
Runx2, Ryr2, Sall3, Sec14l1, Sema3c, Sema3e, Sez6, Sez6l, Shank1, Shisa7, Shisa8, Sik1, Sipa1l1, Gda, Slc32a1, Slc6a1, Slitrk3, Slitrk4, Smarcd1, Snx7, Sp7, Sp8, Spns2, Spock3, Ssbp2,
Stac2, Sybu, Synpo, Synpr, Syt10, Syt6, Th, Tiparp, Tln2, Tm6sf1, Tnik, Tpbg, Trh, Tshz1, Tuba8, Ube2ql1, Vipr2, Vstm2a, Whrn, Wnt5a, Zcchc14, Zeb2, Zfp608, Zfp949, Zswim6
